Organism: Homo sapiens
Source: Enrichr library LINCS L1000 Chem Pert
Set type: genes differentially expressed after treatment with a drug or compound
Resource: https://clue.io/

Up-regulated or higher (57):
DICER1, ARHGAP35, UBQLN2, KLHL21, CEP290, ARHGAP33, DOCK6, AQP1, FOXC2, HSPH1, ZNF586, ICOS, BNIP3, NR4A2, MCTP1, HCG4B, CCL25, HSPG2, PTMA, DMTF1, DYRK1B, JTB, COPS7B, PTK2B, PRB1,
ARHGEF18, LMTK1, CMAS, ABCA1, CLPX, HUNK, PHGDH, CD44, EN1, CORO1A, DDX28, MNAT1, ITPR1, GMPPA, MELK, HUS1, ATF5, CAB39, DVL1, MVB12B, COPS8, TIPARP, CENPC, BSPRY, CHD7,
HSP90B1, MPP3, UBR7, ATAD2, UTP14A, ADGRG1, NFKBIE

Down-regulated or lower (27):
ACO2, ALDH7A1, APOC4, ARAP2, ATP8A1, ATXN7L1, BLNK, BLOC1S1, BPIFA1, CHD3, CRB1, DIAPH2-AS1, DSP, EGOT, ELK4, GGA1, GPAA1, HESX1, KAZN, RADX, RECK, SGF29, STK10, TJP1, TOP2A,
ZMYM2, ZNF821

Set: CPC006 HEC108 6H-mw-a1-12-10.0
